Gene list: sulfadoxine-5852
Species: Homo sapiens
Database: Harmonizome dataset CMAP Signatures of Differentially Expressed Genes for Small Molecules
Set type: small molecule perturbation
Association: gene-small molecule associations by differential expression of gene following small molecule perturbation
Measurement: gene expression by microarray

Increased expression (99):
- ACTN2 (actinin alpha 2)
- ACVR1B (activin A receptor type 1B)
- ADPRM (ADP-ribose/CDP-alcohol diphosphatase, manganese dependent)
- ALDH3A1 (aldehyde dehydrogenase 3 family member A1)
- ARRB2 (arrestin beta 2)
- ASAP3 (ArfGAP with SH3 domain, ankyrin repeat and PH domain 3)
- ATP10A (ATPase phospholipid transporting 10A (putative))
- ATPAF2 (ATP synthase mitochondrial F1 complex assembly factor 2)
- BCL2 (BCL2 apoptosis regulator)
- CCNG2 (cyclin G2)
- CCNO (cyclin O)
- CELSR2 (cadherin EGF LAG seven-pass G-type receptor 2)
- CEP68 (centrosomal protein 68)
- CHRNB2 (cholinergic receptor nicotinic beta 2 subunit)
- COL21A1 (collagen type XXI alpha 1 chain)
- CYLD (CYLD lysine 63 deubiquitinase)
- CYP2E1 (cytochrome P450 family 2 subfamily E member 1)
- DBF4B (DBF4B-CDC7 kinase regulatory subunit)
- DLX4 (distal-less homeobox 4)
- EFNB3 (ephrin B3)
- EGR1 (early growth response 1)
- FABP3 (fatty acid binding protein 3)
- FBXO22 (F-box protein 22)
- FCER1G (Fc epsilon receptor Ig)
- FOXG1 (forkhead box G1)
- FUT6 (fucosyltransferase 6)
- FXR2 (FMR1 autosomal homolog 2)
- FZR1 (fizzy and cell division cycle 20 related 1)
- GABARAPL1 (GABA type A receptor associated protein like 1)
- GOLGA8A (golgin A8 family member A)
- GPR85 (G protein-coupled receptor 85)
- GRIK5 (glutamate ionotropic receptor kainate type subunit 5)
- GRK3 (G protein-coupled receptor kinase 3)
- GRTP1 (growth hormone regulated TBC protein 1)
- HOXA4 (homeobox A4)
- HYAL3 (hyaluronidase 3)
- IGFBP5 (insulin like growth factor binding protein 5)
- IL1R1 (interleukin 1 receptor type 1)
- KCNAB1 (potassium voltage-gated channel subfamily A regulatory beta subunit 1)
- KDM4C (lysine demethylase 4C)
- KLHL1 (kelch like family member 1)
- KRIT1 (KRIT1 ankyrin repeat containing)
- KRT6B (keratin 6B)
- LAMP1 (lysosome associated membrane protein 1)
- LIME1 (Lck interacting transmembrane adaptor 1)
- LMAN1 (lectin, mannose binding 1)
- LPL (lipoprotein lipase)
- LRRC61 (leucine rich repeat containing 61)
- MASP2 (MBL associated serine protease 2)
- MBD2 (methyl-CpG binding domain protein 2)
- MBIP (MAP3K12 binding inhibitory protein 1)
- MDM2 (MDM2 proto-oncogene)
- MED31 (mediator complex subunit 31)
- MERTK (MER proto-oncogene, tyrosine kinase)
- MFAP3L (microfibril associated protein 3 like)
- MTCL2 (microtubule crosslinking factor 2)
- MTHFR (methylenetetrahydrofolate reductase)
- MXD3 (MAX dimerization protein 3)
- NAB1 (NGFI-A binding protein 1)
- NEK3 (NIMA related kinase 3)
- NELL2 (neural EGFL like 2)
- NMT2 (N-myristoyltransferase 2)
- ODAD2 (outer dynein arm docking complex subunit 2)
- OSBPL10 (oxysterol binding protein like 10)
- PLCD1 (phospholipase C delta 1)
- PON1 (paraoxonase 1)
- PPP3R1 (protein phosphatase 3 regulatory subunit B, alpha)
- PRPF18 (pre-mRNA processing factor 18)
- PTBP3 (polypyrimidine tract binding protein 3)
- QKI (QKI, KH domain containing RNA binding)
- RAD54B (RAD54 homolog B)
- RIMBP2 (RIMS binding protein 2)
- RNPEPL1 (arginyl aminopeptidase like 1)
- RUSC2 (RUN and SH3 domain containing 2)
- SAMD9 (sterile alpha motif domain containing 9)
- SENP5 (SUMO specific peptidase 5)
- SIRT5 (sirtuin 5)
- SLC17A5 (solute carrier family 17 member 5)
- SLC22A14 (solute carrier family 22 member 14)
- SLC48A1 (solute carrier family 48 member 1)
- SMAD4 (SMAD family member 4)
- SOS2 (SOS Ras/Rho guanine nucleotide exchange factor 2)
- SPTBN1 (spectrin beta, non-erythrocytic 1)
- TBC1D1 (TBC1 domain family member 1)
- TBC1D17 (TBC1 domain family member 17)
- TCF3 (transcription factor 3)
- TESPA1 (thymocyte expressed, positive selection associated 1)
- TPR (translocated promoter region, nuclear basket protein)
- TUBA8 (tubulin alpha 8)
- USP5 (ubiquitin specific peptidase 5)
- VAMP2 (vesicle associated membrane protein 2)
- VCAN (versican)
- WIPF1 (WAS/WASL interacting protein family member 1)
- WIZ (WIZ zinc finger)
- YIPF4 (Yip1 domain family member 4)
- YY1 (YY1 transcription factor)
- ZNF227 (zinc finger protein 227)
- ZNF467 (zinc finger protein 467)
- ZNF573 (zinc finger protein 573)

Decreased expression (97):
TTC23, EAF2, MRNIP, HOXB13, FBXW12, SLC39A1, BAK1, ATP10D, CAPN5, MAD1L1, USB1, KLF7, CDKL3, POMT1, INPPL1, CIAO3, BDH1, LZTR1, ZNF10, DGCR11, KRT31, IRF1, CHRNA5, ZNF668, PAQR6,
LSR, MED22, SEMA4D, KIAA0232, SND1-IT1, NDE1, TRAPPC6A, CEP85, IREB2, LPAR3, GID4, CFAP69, TAF15, ERN2, HOXA1, IFIT2, PRMT7, CCS, OPLAH, TMC5, FBXL2, TMEM183A, NMRK1, PARD6A, DNAJC28,
ARHGEF5, BEX1, MAST3, HAMP, PHKG2, ZNF426, TCTN1, CSGALNACT1, WNT10B, RIC8B, SPAG4, CMTR1, FHIP2B, TOP6BL, DCLRE1B, SERTAD3, RNF122, ALG12, IMPDH1, ANAPC2, TRIM66, ERMAP, USP20, SOX12, PLCB3,
NINL, PGGT1B, MVP, TBC1D19, NPM3, KRT75, FBRS, TRMT2A, ANKZF1, ITPKC, PHGDH, DNAJB4, H2AC8, LOC100286895, PIP4K2B, SYNPO, YJU2B, NSMF, GNG4, NRSN2, TARBP1, GMIP
